Silodosin_A-427
Homo sapiens, Harmonizome dataset Tahoe Therapeutics Tahoe 100M Perturbation Atlas

Silodosin perturbation in A-427 cell line (Tahoe Therapeutics)

Set type: drug perturbation
Association: gene-drug perturbation associations by differential expression of gene following drug perturbation
Measurement: gene expression by RNA-seq

Increased expression (100):
- SLC2A3 (solute carrier family 2 member 3)
- PCBP2 (poly(rC) binding protein 2)
- HSP90AB1 (heat shock protein 90 alpha family class B member 1)
- MGAT4C (MGAT4 family member C)
- MED13L (mediator complex subunit 13L)
- BIRC6 (baculoviral IAP repeat containing 6)
- PHLDA1 (pleckstrin homology like domain family A member 1)
- USP34 (ubiquitin specific peptidase 34)
- PUM2 (pumilio RNA binding family member 2)
- VMP1 (vacuole membrane protein 1)
- EPHA6 (EPH receptor A6)
- PDK4 (pyruvate dehydrogenase kinase 4)
- SEMA3C (semaphorin 3C)
- CCNL1 (cyclin L1)
- FXR1 (FMR1 autosomal homolog 1)
- PABPC1 (poly(A) binding protein cytoplasmic 1)
- JMJD1C (jumonji domain containing 1C)
- NFAT5 (nuclear factor of activated T cells 5)
- TBC1D5 (TBC1 domain family member 5)
- YAP1 (Yes1 associated transcriptional regulator)
- NEK7 (NIMA related kinase 7)
- ROBO2 (roundabout guidance receptor 2)
- CPOX (coproporphyrinogen oxidase)
- CEP192 (centrosomal protein 192)
- CHD1 (chromodomain helicase DNA binding protein 1)
- ERC1 (ELKS/RAB6-interacting/CAST family member 1)
- MKLN1 (muskelin 1)
- TBK1 (TANK binding kinase 1)
- CLDND1 (claudin domain containing 1)
- EGLN1 (egl-9 family hypoxia inducible factor 1)
- DCBLD2 (discoidin, CUB and LCCL domain containing 2)
- PCM1 (pericentriolar material 1)
- IGF2BP3 (insulin like growth factor 2 mRNA binding protein 3)
- AKAP9 (A-kinase anchoring protein 9)
- HERC4 (HECT and RLD domain containing E3 ubiquitin protein ligase 4)
- TMEM41B (transmembrane protein 41B)
- ECT2 (epithelial cell transforming 2)
- PHC3 (polyhomeotic homolog 3)
- VAPA (VAMP associated protein A)
- AKT3 (AKT serine/threonine kinase 3)
- CARD16 (caspase recruitment domain family member 16)
- EIF4B (eukaryotic translation initiation factor 4B)
- CEP70 (centrosomal protein 70)
- PDGFC (platelet derived growth factor C)
- DIP2B (DIP2 acetate--CoA ligase B (putative))
- SMG1 (SMG1 nonsense mediated mRNA decay associated PI3K related kinase)
- OGT (O-linked N-acetylglucosamine (GlcNAc) transferase)
- ERRFI1 (ERBB receptor feedback inhibitor 1)
- MED13 (mediator complex subunit 13)
- HUWE1 (HECT, UBA and WWE domain containing E3 ubiquitin protein ligase 1)
- PTGES3 (prostaglandin E synthase 3)
- LRBA (LPS responsive beige-like anchor protein)
- KMT2C (lysine methyltransferase 2C)
- PPP2R2A (protein phosphatase 2 regulatory subunit Balpha)
- PICALM (phosphatidylinositol binding clathrin assembly protein)
- MMP12 (matrix metallopeptidase 12)
- PRKCI (protein kinase C iota)
- HSPA9 (heat shock protein family A (Hsp70) member 9)
- PEG10 (paternally expressed 10)
- WNK1 (WNK lysine deficient protein kinase 1)
- CCN2 (cellular communication network factor 2)
- NCKAP1 (NCK associated protein 1)
- PPP4R1 (protein phosphatase 4 regulatory subunit 1)
- MEMO1 (mediator of cell motility 1)
- SFPQ (splicing factor proline and glutamine rich)
- TXNRD1 (thioredoxin reductase 1)
- FAM168A (family with sequence similarity 168 member A)
- SNX13 (sorting nexin 13)
- NEGR1 (neuronal growth regulator 1)
- MICU3 (mitochondrial calcium uptake 3)
- DHX9 (DExH-box helicase 9)
- XPO1 (exportin 1)
- ATL2 (atlastin GTPase 2)
- GPBP1 (GC-rich promoter binding protein 1)
- ZFAND3 (zinc finger AN1-type containing 3)
- BLTP1 (bridge-like lipid transfer protein family member 1)
- PSME4 (proteasome activator subunit 4)
- UBA6 (ubiquitin like modifier activating enzyme 6)
- CAND1 (cullin associated and neddylation dissociated 1)
- GASK1B (golgi associated kinase 1B)
- FAT1 (FAT atypical cadherin 1)
- PPP6R3 (protein phosphatase 6 regulatory subunit 3)
- HSPA4 (heat shock protein family A (Hsp70) member 4)
- NF1 (neurofibromin 1)
- BCAS3 (BCAS3 microtubule associated cell migration factor)
- POU2F1 (POU class 2 homeobox 1)
- EEF1A1 (eukaryotic translation elongation factor 1 alpha 1)
- FRYL (FRY like transcription coactivator)
- TBC1D32 (TBC1 domain family member 32)
- MARK3 (microtubule affinity regulating kinase 3)
- PHF21A (PHD finger protein 21A)
- USP24 (ubiquitin specific peptidase 24)
- MLLT10 (MLLT10 histone lysine methyltransferase DOT1L cofactor)
- TNRC6A (trinucleotide repeat containing adaptor 6A)
- SRPK2 (SRSF protein kinase 2)
- MATR3 (matrin 3)
- CAMKMT (calmodulin-lysine N-methyltransferase)
- PNN (pinin, desmosome associated protein)
- CRIM1 (cysteine rich transmembrane BMP regulator 1)
- OSBPL8 (oxysterol binding protein like 8)

Decreased expression (100):
VIM, TMSB10, AREG, GAPDH, FTL, RPL35A, RPL23, MYL12B, RPS3, RPS19, CNRIP1, RPL37A, RPS8, RPS12, PTMA, RPLP2, RPL12, YBX3, ACTG1, MYL12A, RPS27A, RPS16, TPT1, RPLP1, HSPA5,
RPL19, RPL36, SEMA3A, IFIH1, SCD, RPL37, RPS6, RPL8, RPS14, ZNF804A, RACK1, RPL34, TPI1, PFN1, H1-0, RPS13, ARL6IP1, DLC1, HMGA2, RPL9, RPL36A, EIF1, NLGN1, TM4SF1, PCDH7,
RPL26, GNB1, RPLP0, ADGRG6, RPL31, TUBA1B, AHNAK, CALR, RPS29, PSMA7, SMC4, CLDN1, MAP1B, HMGB1, RPL18, RPL11, CALM2, RPS10, ADIPOR2, CUBN, S100A6, CAVIN1, RPS17, RPL7, RPS5,
LMO7, RPS24, RPS27, RSL1D1, MTAP, RPL38, RPL10A, TOP2A, BCHE, HSP90AA1, TBCA, RPL13A, MYPN, NUCKS1, RPL32, COXFA4, CELF2, RPL5, RPL27, RPS23, SLC25A5, RPL7A, CMIP, MYL6, UQCRB
